Gene list: CPC016 A549 6H-sb 200646 hydrochloride-10.0
Species: Homo sapiens
Database: Enrichr library LINCS L1000 Chem Pert
Set type: genes differentially expressed after treatment with a drug or compound
Resource: https://clue.io/

Up-regulated or higher (116):
- ACD (ACD shelterin complex subunit and telomerase recruitment factor)
- ACLY (ATP citrate lyase)
- ADRA1A (adrenoceptor alpha 1A)
- ALOX5AP (arachidonate 5-lipoxygenase activating protein)
- ANKRA2 (ankyrin repeat family A member 2)
- AOX1 (aldehyde oxidase 1)
- ATP1B1 (ATPase Na+/K+ transporting subunit beta 1)
- ATP2B3 (ATPase plasma membrane Ca2+ transporting 3)
- BCL7C (BAF chromatin remodeling complex subunit BCL7C)
- BTG1 (BTG anti-proliferation factor 1)
- CA3 (carbonic anhydrase 3)
- CAPN9 (calpain 9)
- CAPRIN1 (cell cycle associated protein 1)
- CCL17 (C-C motif chemokine ligand 17)
- CCND2 (cyclin D2)
- CDH3 (cadherin 3)
- CEP57 (centrosomal protein 57)
- CFAP68 (cilia and flagella associated protein 68)
- COPS7B (COP9 signalosome subunit 7B)
- COPS8 (COP9 signalosome subunit 8)
- DBI (diazepam binding inhibitor, acyl-CoA binding protein)
- DDX28 (DEAD-box helicase 28)
- DDX4 (DEAD-box helicase 4)
- DKFZP434A062 (uncharacterized LOC26102)
- ETS1 (ETS proto-oncogene 1, transcription factor)
- FASTKD5 (FASTK mitochondrial RNA regulator 5)
- FBXO9 (F-box protein 9)
- FOXM1 (forkhead box M1)
- FRMPD1 (FERM and PDZ domain containing 1)
- GABPB1 (GA binding protein transcription factor subunit beta 1)
- GJB3 (gap junction protein beta 3)
- HAX1 (HCLS1 associated protein X-1)
- HTR5A (5-hydroxytryptamine receptor 5A)
- HUNK (hormonally up-regulated Neu-associated kinase)
- HUS1 (HUS1 checkpoint clamp component)
- IBTK (inhibitor of Bruton tyrosine kinase)
- ICAM2 (intercellular adhesion molecule 2)
- ID3 (inhibitor of DNA binding 3)
- ID4 (inhibitor of DNA binding 4)
- IDS (iduronate 2-sulfatase)
- IDUA (alpha-L-iduronidase)
- IGFBP1 (insulin like growth factor binding protein 1)
- IGHM (immunoglobulin heavy constant mu)
- IGHMBP2 (immunoglobulin mu DNA binding protein 2)
- IL13RA1 (interleukin 13 receptor subunit alpha 1)
- IL16 (interleukin 16)
- IL22RA1 (interleukin 22 receptor subunit alpha 1)
- ITCH (itchy E3 ubiquitin protein ligase)
- ITGA4 (integrin subunit alpha 4)
- ITGB1BP1 (integrin subunit beta 1 binding protein 1)
- ITIH4 (inter-alpha-trypsin inhibitor heavy chain 4)
- KDM4A (lysine demethylase 4A)
- KIF18B (kinesin family member 18B)
- KRT5 (keratin 5)
- LSM14A (LSM14A mRNA processing body assembly factor)
- MARS1 (methionyl-tRNA synthetase 1)
- MEIS3P1 (Meis homeobox 3 pseudogene 1)
- MLEC (malectin)
- MSX1 (msh homeobox 1)
- MT1G (metallothionein 1G)
- MTHFD2 (methylenetetrahydrofolate dehydrogenase (NADP+ dependent) 2, methenyltetrahydrofolate cyclohydrolase)
- MYCBP2 (MYC binding protein 2)
- NBR1 (NBR1 autophagy cargo receptor)
- NFATC4 (nuclear factor of activated T cells 4)
- NPEPL1 (aminopeptidase like 1)
- NPHP4 (nephrocystin 4)
- NPRL3 (NPR3 like, GATOR1 complex subunit)
- NQO2 (N-ribosyldihydronicotinamide:quinone dehydrogenase 2)
- NR0B1 (nuclear receptor subfamily 0 group B member 1)
- NR0B2 (nuclear receptor subfamily 0 group B member 2)
- NR4A2 (nuclear receptor subfamily 4 group A member 2)
- NR4A3 (nuclear receptor subfamily 4 group A member 3)
- NRXN2 (neurexin 2)
- PCBD1 (pterin-4 alpha-carbinolamine dehydratase 1)
- PCNA (proliferating cell nuclear antigen)
- PGAM1 (phosphoglycerate mutase 1)
- PHKA1 (phosphorylase kinase regulatory subunit alpha 1)
- PIP4K2A (phosphatidylinositol-5-phosphate 4-kinase type 2 alpha)
- PKLR (pyruvate kinase L/R)
- PPFIBP2 (PPFIB scaffold protein 2)
- PPIA (peptidylprolyl isomerase A)
- PPIC (peptidylprolyl isomerase C)
- PREPL (prolyl endopeptidase like)
- PRPF18 (pre-mRNA processing factor 18)
- PRPSAP2 (phosphoribosyl pyrophosphate synthetase associated protein 2)
- PSORS1C2 (psoriasis susceptibility 1 candidate 2)
- PTMA (prothymosin alpha)
- PTPN21 (protein tyrosine phosphatase non-receptor type 21)
- PWP1 (PWP1 homolog, endonuclein)
- PYGL (glycogen phosphorylase L)
- REEP4 (receptor accessory protein 4)
- RPA1 (replication protein A1)
- RREB1 (ras responsive element binding protein 1)
- RRP1B (ribosomal RNA processing 1B)
- RTN3 (reticulon 3)
- SOS2 (SOS Ras/Rho guanine nucleotide exchange factor 2)
- SYNRG (synergin gamma)
- TAF4 (TATA-box binding protein associated factor 4)
- TALDO1 (transaldolase 1)
- TANC2 (tetratricopeptide repeat, ankyrin repeat and coiled-coil containing 2)
- TAPBPL (TAP binding protein like)
- TBC1D1 (TBC1 domain family member 1)
- TBC1D15 (TBC1 domain family member 15)
- TBC1D9B (TBC1 domain family member 9B)
- TBX2 (T-box transcription factor 2)
- TCF12 (transcription factor 12)
- TM4SF1 (transmembrane 4 L six family member 1)
- TNFRSF25 (TNF receptor superfamily member 25)
- TXNRD1 (thioredoxin reductase 1)
- USP15 (ubiquitin specific peptidase 15)
- WNT7A (Wnt family member 7A)
- WSB1 (WD repeat and SOCS box containing 1)
- WSB2 (WD repeat and SOCS box containing 2)
- YIPF1 (Yip1 domain family member 1)
- YME1L1 (YME1 like 1 ATPase)
- ZNF451 (zinc finger protein 451)

Down-regulated or lower (89):
ABCC3, ABHD5, ACO2, ADAMTS2, ADCY2, ADM, ADPRH, AJAP1, AKR1C1, AMT, AMZ2, ARRB2, ARTN, ASGR2, ASMT, ATG12, BABAM2, BAHD1, BBX, BCAT1, BTC, C9, CAMKK2, CASP10, CASZ1,
CCDC92, CCR2, CDH2, CDK19, CEACAM5, CEBPE, CHERP, CIB2, COL19A1, COL8A1, CPS1, CPS1-IT1, CPSF6, CTNND1, CYTL1, DCTN5, DENR, DEPDC5, DHRS12, DHRS2, DIP2A, DMP1, DNAH17, DNAJC2, DNAJC4,
DPYD, DRAM1, DSCR4, DYNC2LI1, ERG, EVA1B, FAM114A2, GGA1, GNG11, GPATCH8, GRID2, HADHA, HADHB, HCG4, HEMK1, HHEX, HTATSF1, IGL, IKBKE, PRB1, PRY, PSMC6, PTGS1, PTK2B, PTPRK,
PUM2, PVRIG, RAI14, SEC22B, SIRT5, SNHG20, SOX4, TAF7L, ZNF862, ZNHIT2, ZSCAN12, ZSCAN16, ZYX, ZZEF1
